Gene list: CPC006 PL21 6H-BRD-K56343971-10.0
Species: Homo sapiens
Database: Enrichr library LINCS L1000 Chem Pert
Set type: genes differentially expressed after treatment with a drug or compound
Resource: https://clue.io/

Up-regulated or higher (86):
ABI2, ADCY2, ADCY3, ADCYAP1, ADH5, ANAPC5, APOF, ARFGEF1, ARHGAP12, ARIH1, ASRGL1, ATP11A, ATP5PF, ATP6V0C, AURKA, BAZ2A, BCAS3, BLCAP, BTN3A2, BUB1, C2CD5, C2orf72, C6orf62, CA14, CALU,
CASKIN2, CAT, CBLL1, CCL25, CD33, CDH3, CHRNA3, CTBP2, CYP2J2, DHRS12, DTL, DYNLT3, EI24, ELOC, EPS8, ERAP1, ERG28, GNRHR, GREM2, HECA, HRH3, IL6ST, ITGB3, ITGBL1, ITM2B,
JAG1, JUN, KIAA0753, KIF18B, LDAH, LMX1B, LOXL1, MACF1, MVB12B, NPBWR2, NR2F6, OGFRL1, OXCT1, PCM1, PMP22, PMPCA, PNLIPRP2, PRAMEF11, PYY, RFC2, SCRN1, SHB, SLC37A4, SNCA, SPAG4,
SPICE1, ST3GAL6, TNFRSF25, TOR1AIP1, TRIM13, UTP14A, WIPI1, ZNF821, ZNF83, ZWINT, ZXDB

Down-regulated or lower (54):
- ABHD2 (abhydrolase domain containing 2, acylglycerol lipase)
- ADAM22 (ADAM metallopeptidase domain 22)
- ADGRE5 (adhesion G protein-coupled receptor E5)
- AGRN (agrin)
- AK2 (adenylate kinase 2)
- ARID1A (AT-rich interaction domain 1A)
- ASIC2 (acid sensing ion channel subunit 2)
- ASPH (aspartate beta-hydroxylase)
- BATF (basic leucine zipper ATF-like transcription factor)
- BMP1 (bone morphogenetic protein 1)
- BRIX1 (biogenesis of ribosomes BRX1)
- BUB1 (BUB1 mitotic checkpoint serine/threonine kinase)
- CACYBP (calcyclin binding protein)
- CBFA2T2 (CBFA2/RUNX1 partner transcriptional co-repressor 2)
- CD69 (CD69 molecule)
- CDH10 (cadherin 10)
- CDK2 (cyclin dependent kinase 2)
- CDKL3 (cyclin dependent kinase like 3)
- CEND1 (cell cycle exit and neuronal differentiation 1)
- CENPC (centromere protein C)
- CENPS (centromere protein S)
- CNOT6 (CCR4-NOT transcription complex subunit 6)
- CRIPT (CXXC repeat containing interactor of PDZ3 domain)
- DCAF6 (DDB1 and CUL4 associated factor 6)
- DCUN1D4 (defective in cullin neddylation 1 domain containing 4)
- DDR2 (discoidin domain receptor tyrosine kinase 2)
- DNAJC9 (DnaJ heat shock protein family (Hsp40) member C9)
- DPY19L2P2 (DPY19L2 pseudogene 2)
- DUSP1 (dual specificity phosphatase 1)
- DUSP26 (dual specificity phosphatase 26)
- EAF2 (ELL associated factor 2)
- EML3 (EMAP like 3)
- FKBP4 (FKBP prolyl isomerase 4)
- GATA1 (GATA binding protein 1)
- GFRA2 (GDNF family receptor alpha 2)
- GMNN (geminin DNA replication inhibitor)
- GNPAT (glyceronephosphate O-acyltransferase)
- GRK6 (G protein-coupled receptor kinase 6)
- HFE (homeostatic iron regulator)
- HTR5A (5-hydroxytryptamine receptor 5A)
- IGFBP1 (insulin like growth factor binding protein 1)
- KNL1 (kinetochore scaffold 1)
- MAN2B1 (mannosidase alpha class 2B member 1)
- MELK (maternal embryonic leucine zipper kinase)
- MMP1 (matrix metallopeptidase 1)
- NAXD (NAD(P)HX dehydratase)
- NCK2 (NCK adaptor protein 2)
- NEUROG3 (neurogenin 3)
- NMT1 (N-myristoyltransferase 1)
- OGFOD1 (2-oxoglutarate and iron dependent oxygenase domain containing 1)
- P2RY2 (purinergic receptor P2Y2)
- TCP10L3 (t-complex 10 like 3 (pseudogene))
- ZNF148 (zinc finger protein 148)
- ZSCAN12 (zinc finger and SCAN domain containing 12)
